Gene set: CRCGN014_HEPG2_3H:N14
Species: Homo sapiens
Database: Harmonizome dataset Carcinogenome Chemical Perturbation Carcinogenicity Signatures
Description: UnTrt perturbation at 3 h in HEPG2 (Carcinogenome)
Set type: small molecule perturbation
Association: gene-small molecule perturbation associations by differential expression of gene following small molecule perturbation
Measurement: gene expression by L1000 assay

Increased expression (27):
ABCC5, CBR3, ST3GAL5, P4HTM, PPARG, ANO1, MAP7, DHRS7, KCNK1, RPS6KA1, ARID4B, SYCP2, COPS7A, HPRT1, SIRT3, POLE2, ACSL5, IKBKE, LYRM1, CD63, SEL1L3, MAPKAPK2, ADAT1, JADE2, GYS1,
PLEKHB1, ANKRD40

Decreased expression (11):
CCNB2, DNAJA3, LDHD, GOLT1B, PCNA, TBC1D31, PRPF4, OXA1L, IPO13, MAT2A, HMGCS1
